ARID2 (DataSet_03_015)
Homo sapiens, KnockTF

Method: differential expression after knockdown or knockout of a transcription factor or cofactor; direction is not given

Most changed genes, in the source's order (500):
LCN2, CXCL1, CCL2, COXFA4L3, CXCL6, BIK, SGK1, CCL20, CXCL5, GYS2, PI3, CTHRC1, CXCL3, SLC6A14, DKK1, MMP7, VNN2, CTSS, NDN, NUPR1, IGFBP3, TUBA1A, TMEM163, SERPINA3, BIRC3,
PDZK1IP1, AZGP1, SLC2A10, SOD2, VSIG1, KYNU, HS6ST2, HPGD, PIGR, CSRP1, VNN1, APOL1, COL21A1, NTS, NMU, UGT1A6, TNFAIP3, ABCA6, CYBRD1, AICDA, SLC17A3, GIMAP2, CPS1, PSMB9, TSLP,
MAP3K8, CYTL1, GBP2, CDC42EP5, SLC12A2, SLC14A1, DEFB1, SLC22A15, KLRC3, SGPP2, LDHB, FGA, NCF2, FOXR2, CTH, CASP1, MUC15, INHBE, GBP1, TNFSF10, NFKBIZ, GPC4, COL9A3, ADRB2, PCDH9,
EHF, ALOX5AP, SDC4, ANXA3, L1CAM, CFHR5, LINC02915, SI, TM4SF4, CHAC1, SCG5, COLEC12, PIK3AP1, SLC16A14, PNMA2, IFNGR1, KRT80, MAP1B, ASB2, LYN, ST6GALNAC1, EML1, CPLX1, IL1B, CSRP2,
KLB, LBH, C5orf46, LAMP3, CEBPD, PLSCR4, FHDC1, NDP, MATN3, PGCKA1, TMEM158, LAPTM5, CXCL2, SUCNR1, SLC30A10, HGF, ANO1, PARM1, LRRN3, DPYSL2, H2BC21, TMPRSS15, SLC7A11, GHR, CDKN1A,
ANKRD33B, LRP1B, AURKC, TUBB6, IGFBP2, JUP, PF4V1, FUT1, MYH10, RASSF9, COL16A1, CP, SERPINI1, ALDH8A1, FEZ1, TMEM200A, COL15A1, CRIP1, CDH17, BTBD8, PPP4R4, RNF128, CCBE1, H2AC6, NDRG1,
UBE2L6, SLC2A2, PSMB8, EMP2, METRNL, LAMB3, IL11, ITGAM, C3, INSIG1, GFOD1, TMEM154, RERG, TGFB1I1, PMEPA1, AKR1D1, FLRT1, FKBP1B, CFHR4, FZD7, SEMA3A, SLC25A18, GDA, TMEM47, SLN,
CA9, RAB39B, FXYD6, TRIB3, CARD16, C1R, NINL, TLR2, PSORS1C3, PRR15L, PLEKHO1, IRF1, NID1, OVGP1, ZNF678, UGT2B28, SYTL5, MAGEB2, CD36, CYP3A5, ENO2, CD177, EFEMP1, OLFML2A, SLC38A11,
SLC16A2, MX2, TRIM6, DUOX2, EBI3, C1S, NAMPT, SEMA3C, GCNT3, PRDM13, NPPB, AGTR1, NIPSNAP3B, RGS4, PSTPIP2, BCL2A1, FAM110C, BST2, PTGS1, CNTNAP2, CX3CL1, CBR3, LGALS4, RELN, INTS2,
ZG16B, DNM1, C5, HOXA2, MT1X, ZNRF3, AMT, TMC4, GPRC5B, NFE2L3, ACSM3, RRAGD, ALPK2, GJC1, LINC01588, TRERF1, TNFSF4, OSBPL6, PF4, PLK2, RFX6, BID, PDZK1, TNFAIP2, SLC22A9,
APOM, EDN1, TRIM9, NIBAN1, GLIS3, GDF10, RSPH1, ODAM, RBP7, STC1, ZNF546, UGT2A3, PGBD5, CPNE1, DOCK11, NEURL3, DNER, GAS2, RBP2, FLNA, LGALS1, VCAM1, KIF21B, C14orf132, EGLN3,
ITIH2, ZNF600, LINGO1, PROS1, GBA3, SMPX, PSMB10, TTC29, CD81, CPPED1, SYT1, TUBA4A, CHRDL1, MANF, TNFAIP8, FGG, LTBP2, PIM3, GNGT2, EGF, BMPR1B, NANOS1, GLTPD2, HAS1, TMEM176A,
PRSS12, HMCN1, ADM, FSTL1, ABTB3, ADGRL4, ST3GAL1, MBL2, ETFRF1, CEP126, CXCR4, DISP1, TNIP1, PAPSS1, KCNN3, SLC38A2, CFH, SGMS1, TOX2, MYBL2, ELMO1, BMP2, POU6F2, GFPT2, ZNF658,
SERPIND1, RFX7, ID1, BLNK, CLCN5, ISL2, GNAL, SESN2, TCEAL3, IFI44L, TMED6, ARSJ, FBN2, HLF, ACOX2, ACSL1, OPTN, ADH1A, MBOAT1, S1PR3, TUBB2A, FAM133A, SYNGR3, DDX24, STEAP1,
S1PR1, ADGRB2, KRTAP4-1, LRRC8D, ACSL3, SLC2A6, SNTB1, QPCT, KCNT2, LAMC2, TAPBPL, TXNIP, PARP16, NR2F2, SLFN5, HSPA2, SLC16A6, DDIT3, IKBKE, TM4SF20, SERPINA7, WIPF1, OLFML3, NCK2, CDCA4,
PLPPR1, EGR1, S100A4, MYB, IGFBPL1, SNAI2, CHN2, ZNF566, PKIB, PTGER4, JAK1, WWC1, IRAK1BP1, SLC20A1, FAM149A, VRK1, SACK1D, UCA1, DDX43, CCL28, INPP1, STAT5A, AHSA1, AQP1, MYH9,
CCNE2, SLC19A2, AFP, DHCR7, CCPG1, ABHD12, RUNDC3B, DLK1, MAMLD1, PLA2G7, NBEA, CXCL10, PITPNM1, ZNF462, ACVR1, NEGR1, SLC35A3, SARS1, INHBB, SCD, ACE2, HOTAIR, FBLN5, SCIN, RCAN2,
FAM169A, NFKBIA, SLC6A15, F3, SULT1E1, SSBP3, LOC646903, IGDCC4, ASS1, ANGPTL3, DDIT4, ICAM1, CYB5R2, KAT2B, DNMT3B, DDIT4L, ACMSD, THAP10, FOSL2, PEG10, TSPAN7, GAD1, PCSK5, CHCHD10, NRP1,
MYO1B, BCAT1, AKR1B1, FHOD3, FAR2, CD9, CDC25A, ARRDC3, TUBB2B, RND1, CCDC92, TRIM59, CDR2L, HFM1, TET1, CGN, FAM111B, AGL, SPIN4, ZNF257, LPL, G3BP1, FBXO6, UGT2B4, GCKR,
RGL1, SELENOM, NPR3, DPYD, CAV1, DECR1, NALF1, SLC67A1, CYP1A1, SAT1, GINS1, P2RX5, SYPL2, VSNL1, LRP6, TTLL6, RRAS, GLIPR2, SENP8, SERPINF1, PLPP3, TGFBI, TM2D3, PROCR, ICAM2
